# MCF7 ANACARDIC ACID 10UM 24H

Organism: Homo sapiens
Source: Enrichr library Sciplex Drug Perturbation Signatures 2025
Set type: genes differentially expressed after treatment with a drug or compound
Resource: https://jaspar.elixir.no/

Up-regulated or higher (498):
AAK1, ABAT, ABCA5, ABL2, ACO2, ACTR2, ADAR, ADCY9, ADPGK, AFF4, AHNAK, AK1, ALCAM, ANGEL1, ANKRD18A, ANKS1A, AP2A2, APOD, APPBP2, AREG, ARHGAP10, ARHGAP21, ARHGEF3, ARID2, ARL3,
ARPC5L, ASTN2, ATAD2B, ATP1B1, ATP2A3, ATP5F1A, ATP6V1E1, ATRNL1, ATXN2, AUTS2, BABAM2, BAG3, BCAS4, BCL2L1, BCL7A, BICD2, BLTP1, BLTP2, BMPR1A, BST2, CACNA1D, CACNG4, CALCR, CALR, CAMTA1,
CASZ1, CBX1, CBX4, CCDC12, CCT8, CCZ1B, CD2AP, CD9, CDCA4, CDK5RAP2, CDR2, CEACAM6, CENPP, CEP15, CEP192, CFAP161, CHCHD3, CHLSN, CHPF, CKAP4, CLDN4, CLIC4, CLOCK, CLPTM1, CLTB,
CMTM8, CNKSR3, CNOT11, COG4, COMMD1, CPA6, CPEB2, CREB1, CTDSPL2, CTNNA1, CTNNA3, CTNND1, CTNND2, CTSD, CUEDC1, CUTC, CXXC5, DCAF10, DCBLD2, DCLK1, DERL1, DGKD, DGUOK, DHCR7, DHX32,
DHX9, DIP2B, DIP2C, DLC1, DNAH14, DNAJB6, DOCK6, DPH6, DSPP, DSTN, DTNA, DUSP16, DUT, DYM, DYRK1A, EAPP, EEIG1, EHMT2, EIF2AK2, EIF2AK3, EIF2S1, EIF4G3, ELOF1, ELP2, ERMP1,
ESR1, ESYT2, EVL, EZR, FAM107B, FAM120AOS, FAM193A, FAM222B, FAM234A, FAM91A1, FASN, FBXW11, FBXW7, FEZ2, FLNB, FMN1, FREM2, FUS, FXYD3, FZR1, GAB2, GATA3, GIPC1, GLG1, GNA14,
GNAI3, GNAS, GOLPH3, GPBP1L1, GPC6, GPRC5A, GREB1, GREB1L, GRHL2, GSE1, GSK3B, GSTM3, H2BC5, HACD3, HAGH, HEATR5B, HECTD2, HELZ2, HIF1A, HINT1, HMGCS1, HOMER1, HSPB1, IFI27, IFI6,
IGFBP4, IMMP2L, INSIG1, INTS6, IQCB1, ISG15, ITCH, ITFG1, ITSN2, JADE3, JAK2, JARID2, JUND, JUP, KALRN, KAT6B, KAZN, KCTD20, KDM5B, KIAA1191, KIAA1328, KIF1B, KIF3B, KLHDC10, KMT5B,
KRT8, KTN1, LARGE1, LCMT1, LCOR, LDLR, LGALS3BP, LITAF, LMBR1, LNX2, LOC102724023, LONRF2, LRBA, LRCH3, LRIG2, LRMDA, LTAP1, LUC7L, LURAP1L, LY6E, M6PR, MACC1, MACF1, MACROD2, MAGI3,
MAML2, MAP3K1, MAPKAP1, MARVELD3, MAST4, MAVS, MB21D2, MBOAT1, MBTPS2, MCC, MCU, MDGA2, MDM2, MDN1, MEF2D, MGAT4A, MIDEAS, MIPOL1, MLXIP, MMAB, MOB1A, MORF4L2, MPG, MPZL3, MROH1,
MRTFB, MSI2, MSL2, MTR, MXD1, MYB, MYH9, MYL12B, NAA25, NADK, NARS2, NBEA, NBPF15, NCKAP5, NCOA3, NDUFB2, NECAB1, NECTIN2, NFE2L2, NHERF1, NOCT, NR6A1, NRP1, NT5DC3, NUP133,
NUP205, NXNL2, OCIAD1, OCLN, OGDH, OSBPL9, OSGIN2, OXR1, PARD6B, PARVA, PBX1, PBX3, PCCA, PCYOX1, PDHX, PDZD8, PGR, PHLDA2, PIAS2, PIK3CB, PILRB, PKIB, PLCB1, PLCH1, PLEKHF2,
PNKD, PPIA, PPIG, PPM1D, PPM1K, PPM1L, PPP1R13B, PPP2R2C, PPP3CB, PPP4R3A, PRAG1, PREX1, PRICKLE2, PRKG1, PRKN, PRSS8, PSMB4, PSMD8, PSME4, PTBP1, PTBP2, PTBP3, PTPN12, PTPN13, PTPRA,
PUM2, PXDN, PYGB, RAB11FIP1, RAB14, RAB31, RAB3GAP1, RAB40C, RABEP1, RABGAP1L, RAD23B, RAP1B, RBM15, RBM47, RCOR1, REPS1, RERE, RERG, REST, RGS6, RHPN2, RIC1, RNASE7, RNF13, ROBO1,
RPL10A, RPL19, RPN1, RPS6KA5, RSRC2, SAMD12, SAMD9, SCD, SDF4, SEC24A, SEC62, SEC63, SEPTIN7, SERINC5, SERPINA3, SETD1B, SFTPA2, SFXN2, SGCG, SH3GLB2, SH3YL1, SHARPIN, SINHCAF, SIPA1L1, SIPA1L3,
SKP1, SLC12A2, SLC13A3, SLC19A2, SLC22A15, SLC25A25, SLC30A5, SLC31A1, SLC35E2B, SLC38A10, SLC38A2, SLC39A6, SLC6A14, SLC6A4, SLF2, SLK, SNRNP70, SP2, SPATS2L, SPDEF, SPNS1, SPOPL, SPTAN1, SPTSSB, SREBF2,
SRFBP1, SRGAP1, SRP72, SRPK2, STAG2, STAT1, STAT5B, STAU1, STK17A, STX12, STX16, STXBP5, SUCO, SULF2, SULT2B1, SYCP2, SYT10, SYTL4, TACC2, TAGLN2, TANC2, TARBP1, TBC1D15, TBCK, TENT4A,
TFAP2C, TFF1, TFRC, THBS1, THSD4, THUMPD2, TIAM2, TIMP3, TMBIM4, TMEM150C, TMEM64, TMPRSS4, TNPO1, TNPO2, TNRC18, TPD52L1, TPM1, TPM4, TRAPPC9, TRIM26, TRIM33, TRIM37, TRIM56, TSPAN12, TSPAN15,
TTF1, TTLL10, TUFT1, TULP4, TYW1B, UBE2H, UBE3C, UBL3, UBN1, UBTD2, UGCG, UGDH, UGGT2, USP42, UVRAG, VASP, VAV3, VCL, VMP1, VPS39, VTI1A, WDR7, WEE1, WNK1, WWC1,
WWOX, XBP1, XIAP, YWHAZ, ZBTB35, ZDHHC20, ZFAND6, ZFHX3, ZMYM2, ZMYND11, ZMYND8, ZNF138, ZNF217, ZNF248, ZNF282, ZNF367, ZNF398, ZNF425, ZNF431, ZNF675, ZNF736, ZNFX1, ZZEF1

Down-regulated or lower (500):
ABHD2, ACTG1, ADGRV1, ADNP, AGAP1, AGR2, AKAP13, AKAP9, ALKBH1, ANAPC5, ANK3, ANKRD11, ANKRD17, ANKRD26, ANKS1B, ANP32B, ANXA2, APBB2, APRT, ARB2A, ARFGEF1, ARFGEF2, ARHGAP32, ARHGEF12, ARHGEF28,
ARID3A, ARL15, ARPC2, ARSD, ASAP1, ASAP2, ATAD2, ATE1, ATF7IP2, ATG7, ATP2B1, ATP5F1E, ATP8B1, ATP9A, ATRN, ATXN7L1, BAZ2B, BCAS3, BMP7, BOD1L1, BPTF, BRCA2, BRI3BP, BRIP1, CADM1,
CALM1, CALM2, CANX, CAPZB, CARMIL1, CAV1, CBFA2T2, CBX3, CBX5, CCDC88C, CCND1, CCNI, CCNY, CCSER1, CCT3, CCT7, CDC14A, CDC27, CDC42BPB, CDC42SE2, CDK6, CDV3, CDYL, CELF1, CENPB,
CEP350, CEP89, CERS6, CHD4, CLASP1, CLTC, CNOT6, COA1, COL4A5, COPE, COPS6, CORO1B, COX6C, CPLANE1, CUL3, CUX1, CYRIB, DCAF7, DENND4C, DIAPH2, DNAJC1, DNAJC11, DNAJC22, DOCK5, DOP1B,
DPY30, DSCAM, DST, DTD1, EDF1, EEF1A2, EEF1B2, EEF2, EEIG2, EIF3G, EIF3M, EIF4A3, EIF4B, EIF4G2, EMB, EML1, ENO1, ENOSF1, EPS15L1, ERBB4, ERC1, ESRP1, EVI5, EXOC2, EXOC5,
FAM120B, FAM168B, FAM241A, FAU, FBXL18, FBXO11, FER, FGD4, FLNA, FLOT2, FNBP4, FOXK2, FTO, GALNT10, GALNT15, GAPDH, GDE1, GFRA1, GID8, GINS2, GLB1, GNAQ, GPATCH8, GRB2, GRTP1,
GSPT1, GTF2IRD1, GTF3C1, H2AZ2, H3-3B, HCFC1, HDGFL3, HEATR6, HECTD4, HIP1, HIPK1, HIVEP3, HMCN1, HNRNPAB, HNRNPC, HNRNPD, HNRNPH3, HOOK2, HS3ST3A1, HSP90B1, HUWE1, IDH2, IGFBP5, INO80, INPP4B,
IQGAP1, IRS1, ITGA3, ITGB4, ITGB5, ITSN1, JMJD1C, KDELR2, KIAA0319L, KIF13A, KMT2E, KPNA6, KPNB1, KRT18, KRT19, KSR2, LAMA5, LARP1, LARS1, LCORL, LDLRAD4, LGALS3, LLGL2, LOC112694756, LPP,
LRIG1, LRP10, LRP1B, LRPPRC, LTO1, MACROD1, MAP3K20, MAP3K3, MAP3K5, MAP4, MBD5, MCM4, MED12L, MED13, MED13L, METTL16, MGA, MGP, MICU1, MIPEP, MLH1, MRFAP1, MRPL13, MRPS11, MRPS25,
MRTFA, MTDH, MTSS1, MYCBP2, MYH10, MYO16, MYO1B, MYO1D, MYO5A, MYOF, N4BP1, N4BP2L2, NADSYN1, NAP1L1, NBEAL1, NBR1, NCAM2, NCAPD2, NCOA2, NCOR1, NEBL, NF2, NFKB1, NFX1, NHP2,
NIPBL, NLK, NPAS3, NPEPPS, NPM1, NPNT, NR2C1, NRCAM, NSD2, NSMCE2, NT5C2, NUMA1, NUP210, NUP214, PA2G4, PABPC1, PACS1, PAPOLA, PCDH7, PCGF6, PDSS2, PFKP, PGRMC2, PHIP, PICALM,
PIK3C2A, PIK3C2B, PIK3R1, PKP4, PLXNA4, PMEPA1, POLR1A, POLR2L, PPIB, PPM1E, PPM1G, PPM1H, PPP1CA, PPP1R10, PPP4R3B, PRC1, PRDX5, PRKCH, PRKCI, PRKDC, PRKRIP1, PRLR, PRMT1, PRPF40A, PRR11,
PRRC2B, PRRC2C, PSD3, PSMB1, PSMD14, PSMD2, PTGES3, PTMA, PTPRK, PUM1, PUS7, RAB11A, RAB22A, RAB33B, RAB3GAP2, RAB7A, RACK1, RAD21, RAD51B, RANBP17, RAP1A, RASA2, RC3H2, RDX, RFWD3,
RHOBTB3, RNF130, RNF213, RNGTT, ROCK2, RPL12, RPL13A, RPL15, RPL27A, RPL29, RPL3, RPL30, RPL31, RPL32, RPL37, RPL37A, RPL39, RPL4, RPL6, RPL7A, RPL8, RPLP1, RPLP2, RPS11, RPS12,
RPS14, RPS16, RPS17, RPS18, RPS19, RPS2, RPS24, RPS25, RPS29, RPS3, RPS4X, RPS5, RPS6, RPS6KA3, RPS7, RPS8, RPS9, RRBP1, RSBN1L, RSF1, RTN4, RUNX1, RYK, S100A10, S100A11,
SART1, SBNO1, SCAF11, SCAI, SCD5, SCFD2, SDK1, SEC11A, SENP6, SEPTIN6, SEPTIN9, SEZ6L2, SFMBT1, SFXN1, SIDT1, SIK2, SIL1, SKIL, SLC19A1, SLC24A3, SLC25A12, SLC35E3, SLC38A1, SLC7A2, SLX4IP,
SMAD3, SMARCC1, SMC4, SMCHD1, SMIM44, SND1, SON, SPIRE1, SPPL2A, SPTLC2, SRSF10, SSR4, STK24, STK39, STRBP, STRN3, STX8, STXBP4, SUPT16H, SYTL2, TACC1, TACC3, TAF3, TANK, TAOK1,
TAX1BP1, TBC1D5, TBL1XR1, TCAF1, TCF12, TENM3, TET2, TFDP2, TGOLN2, THADA, THOC7, TLK1, TLN1, TMBIM6, TMCC1, TMEM178B, TMEM245, TMPO, TMSB10, TNRC6B, TOP2A, TOP6BL, TOPBP1, TP53, TPBG,
TPI1, TPR, TPT1, TRPM7, TSC22D1, TSPAN14, TTC3, TUBA1B, TUBB, TUBD1, TUFM, TYW1, UACA, UBA52, UBC, UBE2G1, UBR5, UBTF, UGGT1, UNK, UQCRC1, USP11, USP13, USP25, USP32,
USP34, USP54, USP7, USP8, USP9X, VDAC2, VPS51, VPS53, VPS72, WAPL, WDFY2, WDHD1, XPOT, XRCC2, XXYLT1, YWHAB, YWHAE, ZFP36L1, ZHX2, ZNF106, ZNF33A, ZNF512B, ZNF652, ZRANB3, ZSWIM6
